Gene set: Ribosomal Subunit Gene Module From Cerebral Cortex PMID18849986
Species: Homo sapiens
Database: Enrichr library HDSigDB Human 2021
Study: PMID:18849986
Set type: gene signatures collected for Huntington's disease research
Resource: https://www.hdinhd.org/

Genes (22):
- FAU (FAU ubiquitin like and ribosomal protein S30 fusion)
- RPL18A (ribosomal protein L18a)
- RPL27A (ribosomal protein L27a)
- RPL28 (ribosomal protein L28)
- RPL34 (ribosomal protein L34)
- RPL36A (ribosomal protein L36a)
- RPL37 (ribosomal protein L37)
- RPLP1 (ribosomal protein lateral stalk subunit P1)
- RPLP2 (ribosomal protein lateral stalk subunit P2)
- RPS11 (ribosomal protein S11)
- RPS16 (ribosomal protein S16)
- RPS17 (ribosomal protein S17)
- RPS19 (ribosomal protein S19)
- RPS20 (ribosomal protein S20)
- RPS21 (ribosomal protein S21)
- RPS24 (ribosomal protein S24)
- RPS27 (ribosomal protein S27)
- RPS28 (ribosomal protein S28)
- RPS29 (ribosomal protein S29)
- RPS5 (ribosomal protein S5)
- SNORD35B (small nucleolar RNA, C/D box 35B)
- SNRK (SNF related kinase)
